Gene set: CPC008 HEPG2 6H-ncgc00242340-01-10.0
Species: Homo sapiens
Database: Enrichr library LINCS L1000 Chem Pert
Set type: genes differentially expressed after treatment with a drug or compound
Resource: https://clue.io/

Up-regulated or higher (116):
RFX1 EIF6 ATP2C1 HMBS HSPH1 CLN3 HLF BTN3A3 ASMTL SH3BP5 DYRK2 CYP51A1 C1orf35 DCLK1 ARHGEF3 CCND2 ACSL5 HLTF EPB41L2 PTK2B DICER1 LGI1 NREP AKAP9 CTNNAL1
GRID2 GBX2 CD40 CEP97 ERG AURKA ELF5 AHSA1 CLDN7 IGHM PLXDC1 PKP3 APBA1 ANKRD12 ARIH1 APMAP BCR DNTTIP2 FBXO9 ERGIC3 BEX4 AAK1 ENPP1 PODXL SLC29A1
FOXC2 DMWD POLE2 NUSAP1 HNRNPH2 EP300 AKR1A1 KIF5C ATP6V1E1 CCL25 PPAN BSPRY ERLIN1 MVB12B AOX1 AKIRIN2-AS1 ACTL7B EHMT1 SLC5A6 HLA-DRA CD81 MELK AASS SLC14A2 CDH3
KIRREL1 BNC2 ATP8A1 CDHR1 GMPPA ANK1 ACTL8 CCR3 DEPDC1 PHGDH ZNF586 RBM15B COQ8A C11ORF48 DSN1 NTRK2 EPOR B4GALT6 BARX1 BMP10 CCL5 CLDN15 HSP90B1 LDB3 CEP104
ALDOB CASKIN2 CDC14B CYLD ASRGL1 HEBP1 NPRL3 CASP6 ADH5 CRLF2 SOS2 SYNGR3 APAF1 HTR5A TMEM230 CRKL

Down-regulated or lower (37):
ARHGAP35, CD8B, CPOX, LINC01565, CCL22, DYNC1LI2, HBS1L, FAR2, LHCGR, EFHD1, ELK4, NR2E3, LMX1B, CCNB1, ECEL1, CD7, GNPDA1, LRP3, JADE2, OXCT1, AGPAT1, BAD, ATF5, PVR, TEAD3,
BLMH, GALK2, DRD1, HNRNPL, DSP, BCL6, COL4A3, ATP6V1D, CDK10, CDC14B, NUMA1, ASMT
